# LJP006 SKBR3 3H-PI-103-0.37

Organism: Homo sapiens
Source: Enrichr library LINCS L1000 Chem Pert
Set type: genes differentially expressed after treatment with a drug or compound
Resource: https://clue.io/

Up-regulated or higher (52):
CYB5R2, CDKN1B, ARHGAP12, MAGEB2, RPS26, FOXO1, ABHD4, DEFB1, HOXA11, ENPP2, PGAP3, ARID5B, GNPTAB, GRIA2, ANO1, CPS1, GALNT7, CPM, CCNG2, SERINC5, BTG1, RHOB, TCF7L2, HNMT, SHTN1,
EPN2, TLE1, CAV1, MTSS1, CXCL10, TXNL4B, MEIS2, SYNM, ANXA1, MBNL2, HCAR3, PLCB1, WASHC4, GPNMB, TXNIP, TPM2, IL6ST, STAT1, WDTC1, PSAP, PCGF2, PDE4B, EFNA1, GRB7, ST3GAL5,
MTUS1, CRIP1

Down-regulated or lower (35):
PTGER4, HSPA1A, JCHAIN, CLGN, GUCY1A1, LCP2, CLEC2B, MICAL2, SLC7A5, EREG, LIF, FCER1A, CD24, PRSS2, HILPDA, SLC4A4, PLAT, BHLHE41, S100A2, FRZB, HOPX, SFTPC, NRIP1, GJA1, EDNRB,
PTPRN2, ZMIZ1, POSTN, FABP5, PDLIM1, CHN2, CASP1, DACH1, PTGS2, PLIN2
